Organism: Homo sapiens
Source: Enrichr library LINCS L1000 Chem Pert
Set type: genes differentially expressed after treatment with a drug or compound
Resource: https://clue.io/

Up-regulated or higher (82):
H2BC4, ERGIC3, CD164, LHFPL6, APPBP2, CCND2, BCL7B, ADI1, ARID1A, ZNF821, GNAQ, ANKMY1, PTK2B, BCL7C, MTF2, SYNGR3, PNP, HMOX2, TARBP1, BBIP1, CEP97, HSPH1, KCNJ12, WWC2, COL1A1,
CCL4, NOTCH1, PMM2, C2orf68, PPP2R5D, IGHM, DPT, CCR9, SLC35B1, CARMIL1, ALDH3A2, INF2, TMEM97, PTPRF, FAM182B, ARF3, ITGA8, PIK3R3, FLT1, EDDM3B, GRN, BCAP29, CDS2, GOLGA2, MIR9-1HG,
TLR5, CACNA1I, AHCYL2, BNC2, LSM14A, TANC2, CDC42BPA, TAF1A, PSMG1, MPC2, ANK1, AKAP9, SLC2A6, CYP39A1, L1CAM, ERBB2, GTF2H3, ST3GAL5, CAMK2B, RAD50, ALDH3A1, EI24, MVP, CEP104, ELF5,
ESR1, DTL, LPAL2, PRKCI, UFM1, WASHC3, ATP5PF

Down-regulated or lower (96):
- PLK1 (polo like kinase 1)
- DYRK1A (dual specificity tyrosine phosphorylation regulated kinase 1A)
- NPHS1 (NPHS1 adhesion molecule, nephrin)
- GIT2 (GIT ArfGAP 2)
- ADAP1 (ArfGAP with dual PH domains 1)
- ATP8B2 (ATPase phospholipid transporting 8B2)
- IKBKB (inhibitor of nuclear factor kappa B kinase subunit beta)
- AKT1 (AKT serine/threonine kinase 1)
- NRTN (neurturin)
- KIAA0319L (KIAA0319 like)
- IDH1 (isocitrate dehydrogenase (NADP(+)) 1)
- POLE2 (DNA polymerase epsilon 2, accessory subunit)
- POP4 (POP4 ribonuclease P/MRP subunit)
- PTGDR (prostaglandin D2 receptor)
- KCNMA1 (potassium calcium-activated channel subfamily M alpha 1)
- MPZL1 (myelin protein zero like 1)
- CYP2A7P1 (cytochrome P450 family 2 subfamily A member 7 pseudogene 1)
- NPEPL1 (aminopeptidase like 1)
- KLHL20 (kelch like family member 20)
- ARHGAP33 (Rho GTPase activating protein 33)
- NCKAP1 (NCK associated protein 1)
- AKIRIN2-AS1
- LILRB2 (leukocyte immunoglobulin like receptor B2)
- RPA1 (replication protein A1)
- CCZ1 (CCZ1 vacuolar protein trafficking and biogenesis associated)
- CDC27 (cell division cycle 27)
- AURKA (aurora kinase A)
- TESK1 (testis associated actin remodelling kinase 1)
- ADGRB3 (adhesion G protein-coupled receptor B3)
- CDC14A (cell division cycle 14A)
- HBB (hemoglobin subunit beta)
- HNRNPH2 (heterogeneous nuclear ribonucleoprotein H2)
- CEND1 (cell cycle exit and neuronal differentiation 1)
- LPCAT4 (lysophosphatidylcholine acyltransferase 4)
- GGA1 (golgi associated, gamma adaptin ear containing, ARF binding protein 1)
- RPA3 (replication protein A3)
- CCDC81 (coiled-coil domain containing 81)
- APEH (acylaminoacyl-peptide hydrolase)
- TOP2A (DNA topoisomerase II alpha)
- AGPAT5 (1-acylglycerol-3-phosphate O-acyltransferase 5)
- CDKN1A (cyclin dependent kinase inhibitor 1A)
- BTBD3 (BTB domain containing 3)
- BMAL1 (basic helix-loop-helix ARNT like 1)
- KRT84 (keratin 84)
- UTP25 (UTP25 small subunit processome component)
- IFT122 (intraflagellar transport 122)
- COG2 (component of oligomeric golgi complex 2)
- NR1H2 (nuclear receptor subfamily 1 group H member 2)
- SHB (SH2 domain containing adaptor protein B)
- H3C11 (H3 clustered histone 11)
- CALM1 (calmodulin 1)
- OR10C1 (olfactory receptor family 10 subfamily C member 1)
- IDH2 (isocitrate dehydrogenase (NADP(+)) 2)
- PLEKHH3 (pleckstrin homology, MyTH4 and FERM domain containing H3)
- REEP4 (receptor accessory protein 4)
- CCT8L2 (chaperonin containing TCP1 subunit 8 like 2)
- CEBPA (CCAAT enhancer binding protein alpha)
- PANK4 (pantothenate kinase 4 (inactive))
- EPHA3 (EPH receptor A3)
- NPHS2 (NPHS2 stomatin family member, podocin)
- BHLHE40 (basic helix-loop-helix family member e40)
- CDKN2D (cyclin dependent kinase inhibitor 2D)
- MYL9 (myosin light chain 9)
- KYAT3 (kynurenine aminotransferase 3)
- PKLR (pyruvate kinase L/R)
- CDC45 (cell division cycle 45)
- SNCA (synuclein alpha)
- DCAF8 (DDB1 and CUL4 associated factor 8)
- NRSN2 (neurensin 2)
- EPRS1 (glutamyl-prolyl-tRNA synthetase 1)
- KIAA0509
- DHRS2 (dehydrogenase/reductase 2)
- AP1M2 (adaptor related protein complex 1 subunit mu 2)
- TRPV6 (transient receptor potential cation channel subfamily V member 6)
- AP3S2 (adaptor related protein complex 3 subunit sigma 2)
- BAD (BCL2 associated agonist of cell death)
- ETF1 (eukaryotic translation termination factor 1)
- PYCR3 (pyrroline-5-carboxylate reductase 3)
- TCF3 (transcription factor 3)
- OR7E47P (olfactory receptor family 7 subfamily E member 47 pseudogene)
- DRD1 (dopamine receptor D1)
- MVB12B (multivesicular body subunit 12B)
- MLL4
- NAV2 (neuron navigator 2)
- EBP (EBP cholestenol delta-isomerase)
- DNAJC6 (DnaJ heat shock protein family (Hsp40) member C6)
- MNAT1 (MNAT1 component of CDK activating kinase)
- NRCAM (neuronal cell adhesion molecule)
- OGT (O-linked N-acetylglucosamine (GlcNAc) transferase)
- CDC6 (cell division cycle 6)
- EEF1D (eukaryotic translation elongation factor 1 delta)
- SHC1 (SHC adaptor protein 1)
- THAP11 (THAP domain containing 11)
- EFHD1 (EF-hand domain family member D1)
- AGL (amylo-alpha-1,6-glucosidase and 4-alpha-glucanotransferase)
- ATG4A (autophagy related 4A cysteine peptidase)

Gene list: CPC014 SKB 24H-BRD-K01436366-10.0
